KCNE3
Homo sapiens, CM4AI KOLF21J CRISPRi Gene Perturbation Atlas, Harmonizome

Up-regulated genes (217):
ACKR1, ACKR3, ADAM18, ADAP1, ADGRF5, ADGRG7, ALDH7A1, ALOX15, ALPG, AMOTL2, ANGPTL6, APOH, AQP7, AQP7B, ARHGAP29, ARSG, ATP13A5, ATP1B3, ATP6V1C1, AWAT2, BIRC7, BLOC1S4, BTN1A1, C11orf52, C1orf105,
CABCOCO1, CARD18, CASP4, CATSPERH, CCDC88A, CCNL1, CD160, CD34, CDCP2, CES1, CFAP107, CFHR3, CIMIP2C, CLEC18C, CLEC6A, CLRN1, CNIH4, COX4I2, CR1L, CSAG1, CTAGE1, CTCF, CTSW, CWH43, CYC1,
CYP2W1, CYTH4, DCPH1, DHRS4, DIRAS2, DMRTC1B, DUOX2, DYNLL1, EDN2, EDN3, EFCAB3, EFCAB8, EFEMP1, EFEMP2, ENTPD8, EVPLL, EXOC1L, FABP1, FAIM2, FAM161B, FAM209B, FCER1G, FNDC9, FOXR1, FSTL1,
FZD8, GABRA6, GARIN6, GAS2L2, GCM1, GCNT3, GGT5, GLYAT, GPRC6A, GRAP, GRIA2, GRP, GRXCR2, GSDMB, GSTT2, HBM, HCRT, HELT, HEPH, HINT1, HLA-DQA2, HPD, IFIT1B, IFT46, IL18,
INPP4B, INSRR, IRAK4, ITGB1BP2, JAG1, JAML, KCNC2, KCND3, KLHDC8A, KLHL31, KLRF1, KRT17, LDHB, LIPC, LORICRIN, LRP1B, LRRFIP1, LRRK2, LSM12, LZTS2, MAGED4, MAJIN, MEIS1, MFAP4, MFAP5,
MICOS10, MINAR2, MINDY4B, MMP17, MNX1, MPI, MPIG6B, MYOD1, NBN, NHLRC1, NOX1, NSUN2, NUTM2A, OR10A3, OR13G1, OR4D9, OR56A4, OR56B2, OVCH1, PAGE2B, PANO1, PASD1, PCDHB10, PCDHGA3, PENK,
PGBD1, PLAC1, PLPP4, POPDC2, PPP1R2B, PRR18, PRSS38, PSIP1, PTP4A3, PTPN22, PXT1, RAB1B, RAB5IF, RAET1E, RAPSN, RRAD, RRAGA, RSPH10B, S100A1, S100A16, SAMD9, SCML4, SDR42E2, SEPTIN11, SH2D1B,
SH3TC1, SLC45A2, SLC49A3, SLC7A2, SLX1B, SMIM31, SMIM40, SOST, SPC24, SPINK4, SRSF7, SSX3, SURF4, TBXT, TCAP, TEX35, THAP8, THPO, TIMM13, TMDD1, TMEM147, TMEM45B, TMIGD2, TMT1B, TPSD1,
TRADD, TRAPPC1, TRMT61A, TRPM2, TRPM4, TSC22D2, TSSK1B, TUBB3, UBE2M, UQCC3, VENTX, WDR5, YAF2, ZNF518B, ZNF593OS, ZPR1, ZSCAN4
